# PTRH2

Organism: Homo sapiens
Source: CM4AI KOLF21J CRISPRi Gene Perturbation Atlas, Harmonizome

Up-regulated genes (278):
ABCA4, ABCA8, ABI3, ACBD3, ACKR2, ACOT12, ACSL6, ACTA1, AJM1, ALDH3B1, ALOXE3, ALPK2, ANK2, ANKRD30BL, ANO10, ANP32B, APOBEC3H, APOL6, APOOL, ARHGAP20, ARHGEF7, ARMC8, ATL2, AZIN2, AZU1,
B4GALNT1, B9D1, BAIAP3, BCL2L15, BLOC1S4, BMP8B, C1orf105, C1QL3, C20orf204, C4orf50, C7, CACNA2D4, CAGE1, CALU, CAMK2A, CASQ2, CCDC177, CCDC82, CCL5, CDCA8, CDK20, CELA3B, CEP89, CHD1, CISH,
COL17A1, COL2A1, CPLX1, CPSF4L, CPT1A, CRHR1, CRYBA1, CRYBB3, CT55, CWC22, CXCL12, CYB5R1, DAAM1, DCLRE1C, DERPC, DIABLO, DMRT1, DMRTC1B, DNAJC5G, DNASE1L2, DRC5, DUOXA1, DYDC1, DYNLT4, EIF4EBP1,
ERAP1, ERICH4, FAIM2, FAM151A, FAM209A, FAM81B, FATE1, FBXL3, FMO5, FNDC5, FOXN4, GARS1, GATA2, GBX1, GCNT7, GJB3, GJC2, GLO1, GNA15, GNAT3, GNG13, GNG8, GPR82, GRAP2, GRHL2,
GYPB, GYS2, H4C14, HAPLN3, HAS1, HENMT1, HHATL, HLA-DMB, HMGCS1, IDI2, IFNAR1, IGFL3, IL22RA1, IL32, INSRR, IRX3, KCNJ4, KCNK9, KICS2, KIF3C, KIF4B, LANCL3, LATS2, LCT, LENG1,
LINC02798, LIPH, LOXHD1, LRRC72, LRRK2, LSM14B, LY6L, LYL1, LYPD5, MAGEB1, MAP1A, MAP2K4, MED12L, METTL6, MMP12, MPHOSPH8, MS4A13, MSMO1, MST1, MSX1, MYBL1, MYEOV, MYL10, NAP1L5, NCR3LG1,
NDP, NLRP3, NPAP1, NPPA, NR0B1, NT5C1B, OR13A1, OR2A25, OR51I2, OR52E5, OR5A1, OR8D4, OVOL1, P2RY8, PARP15, PARS2, PAX5, PCDHGA4, PDZD9, PENK, PGA3, PGAM4, PGC, PLAUR, PLEKHN1,
PMCH, PMP2, PNPLA8, PPFIBP1, PPP4R3A, PRELP, PRKAR1A, PROZ, PRR15L, PSG3, PTGER4, PTK6, PTTG1IP, PYHIN1, RANBP3L, RAP1GAP2, RIBC1, RNASE4, RNF114, RNF39, RNF40, RP1, RPP40, RSPH6A, RTN4RL1,
RXFP1, S100A14, S100Z, SARM1, SCRT2, SERPINB3, SERPINB4, SERPINE1, SFR1, SFXN4, SGMS2, SHD, SHLD1, SIGLEC15, SLC10A3, SLC10A4, SLC22A14, SLC22A2, SLC38A8, SLC45A1, SLC67A1, SMARCD1, SMARCD2, SNX24, SORBS2,
SOST, SPAM1, SPATA3, SPATS1, SPMIP10, SQLE, SRSF9, SUPT3H, SYNE4, TEFM, TENM2, TERB1, TEX13C, TEX19, THBD, TIMD4, TLDC2, TLN1, TMEM127, TMEM215, TMOD4, TMPPE, TNFSF9, TOR1AIP2, TPSB2,
TRAIP, TREH, TUBB8B, TWIST2, UBAP2L, UGT2B7, UIMC1, UNC93A, UPK1A, UPK3BL2, UROC1, USH1G, USO1, WDR6, WDR86, WDR93, WFDC1, WNT9B, XPO4, YPEL4, ZBTB38, ZCCHC2, ZFP36L2, ZNF24, ZNF32,
ZNF467, ZNF609, ZNF648
